Gene set: CPC008 HT29 6H-vu0415556-1-10.0
Species: Homo sapiens
Database: Enrichr library LINCS L1000 Chem Pert
Set type: genes differentially expressed after treatment with a drug or compound
Resource: https://clue.io/

Up-regulated or higher (94):
- PIN1 (peptidylprolyl cis/trans isomerase, NIMA-interacting 1)
- ELK1 (ETS transcription factor ELK1)
- FAM182B (family with sequence similarity 182 member B)
- CA12 (carbonic anhydrase 12)
- CEP68 (centrosomal protein 68)
- CLU (clusterin)
- FRMPD1 (FERM and PDZ domain containing 1)
- GNAI2 (G protein subunit alpha i2)
- CASQ2 (calsequestrin 2)
- MELK (maternal embryonic leucine zipper kinase)
- RIPOR1 (RHO family interacting cell polarization regulator 1)
- TEF (TEF transcription factor, PAR bZIP family member)
- CD8B (CD8 subunit beta)
- NOTCH1 (notch receptor 1)
- CMA1 (chymase 1)
- C1orf35 (chromosome 1 open reading frame 35)
- BCL6 (BCL6 transcription repressor)
- CALM1 (calmodulin 1)
- C1QL1 (complement C1q like 1)
- ENSA (endosulfine alpha)
- ASB4 (ankyrin repeat and SOCS box containing 4)
- DUSP1 (dual specificity phosphatase 1)
- CPNE6 (copine 6)
- KLHL26 (kelch like family member 26)
- BIRC2 (baculoviral IAP repeat containing 2)
- DST (dystonin)
- DSG2 (desmoglein 2)
- CRISP1 (cysteine rich secretory protein 1)
- NAXD (NAD(P)HX dehydratase)
- IKBKB (inhibitor of nuclear factor kappa B kinase subunit beta)
- GADD45A (growth arrest and DNA damage inducible alpha)
- ALDH7A1 (aldehyde dehydrogenase 7 family member A1)
- ESRRA (estrogen related receptor alpha)
- TRIM2 (tripartite motif containing 2)
- CCDC144A (coiled-coil domain containing 144A)
- CCL5 (C-C motif chemokine ligand 5)
- CHD5 (chromodomain helicase DNA binding protein 5)
- ZNF586 (zinc finger protein 586)
- TEDC2 (tubulin epsilon and delta complex 2)
- ATN1 (atrophin 1)
- DECR2 (2,4-dienoyl-CoA reductase 2)
- APOE (apolipoprotein E)
- CLEC4A (C-type lectin domain family 4 member A)
- BAX (BCL2 associated X, apoptosis regulator)
- CD3E (CD3 epsilon subunit of T-cell receptor complex)
- KYAT3 (kynurenine aminotransferase 3)
- ALDOB (aldolase, fructose-bisphosphate B)
- CELSR3 (cadherin EGF LAG seven-pass G-type receptor 3)
- DRD1 (dopamine receptor D1)
- GYG2 (glycogenin 2)
- BACE2 (beta-secretase 2)
- DAG1 (dystroglycan 1)
- PLS1 (plastin 1)
- ARHGAP28 (Rho GTPase activating protein 28)
- PPIG (peptidylprolyl isomerase G)
- TRIB3 (tribbles pseudokinase 3)
- ITSN1 (intersectin 1)
- ANXA7 (annexin A7)
- FOXN3 (forkhead box N3)
- SLC35F6 (solute carrier family 35 member F6)
- FOXO4 (forkhead box O4)
- CACYBP (calcyclin binding protein)
- APBA1 (amyloid beta precursor protein binding family A member 1)
- ISOC1 (isochorismatase domain containing 1)
- STK10 (serine/threonine kinase 10)
- TJP1 (tight junction protein 1)
- NREP (neuronal regeneration related protein)
- ABR (ABR activator of RhoGEF and GTPase)
- ARL4C (ARF like GTPase 4C)
- GLI2 (GLI family zinc finger 2)
- DNAH3 (dynein axonemal heavy chain 3)
- LAMA3 (laminin subunit alpha 3)
- DHRS12 (dehydrogenase/reductase 12)
- ATF5 (activating transcription factor 5)
- TAF7L (TATA-box binding protein associated factor 7 like)
- CAPN9 (calpain 9)
- IGHM (immunoglobulin heavy constant mu)
- HSPH1 (heat shock protein family H (Hsp110) member 1)
- ATF4 (activating transcription factor 4)
- CRADD (CARD and death domain containing adaptor protein)
- GBE1 (1,4-alpha-glucan branching enzyme 1)
- CYP2A7 (cytochrome P450 family 2 subfamily A member 7)
- CCNA2 (cyclin A2)
- CUL4B (cullin 4B)
- DENR (density regulated re-initiation and release factor)
- ZNF593 (zinc finger protein 593)
- C9ORF38
- PTPRC (protein tyrosine phosphatase receptor type C)
- BBIP1 (BBSome interacting protein 1)
- CTSS (cathepsin S)
- PHGDH (phosphoglycerate dehydrogenase)
- APOOL (apolipoprotein O like)
- CAT (catalase)
- MLLT11 (MLLT11 transcription factor 7 cofactor)

Down-regulated or lower (51):
RFX5, ZNF232, CUL9, FBXO28, PCM1, OGT, ASGR1, HR44, DCAF8, OR7C1, DMAC2L, PPP1R17, LPGAT1, BECN1, HFE, SMNDC1, REEP4, CYP2A7P1, EXOSC4, DDX3X, RGS10, IL15, NRP2, MYO1F, CDKN1C,
HUS1, PRR15L, GABRA4, SH3BP5, CEP57, UBE3C, RPAP1, ALCAM, ASMT, HILPDA, HINT1, H3C8, GAPDH, CD6, BEX4, GOLPH3, CAMK2B, FERMT2, NPEPL1, TUBB6, GAP43, DAXX, LILRB3, FHL2, GLRX3,
FHL1
